# LJP006 HS578T 3H-A443654-10

Organism: Homo sapiens
Source: Enrichr library LINCS L1000 Chem Pert
Set type: genes differentially expressed after treatment with a drug or compound
Resource: https://clue.io/

Up-regulated or higher (62):
EFEMP1, PTGIS, TCF25, XAF1, SCNN1A, GNA15, RPS27L, OSBPL10, MDFIC, LAGE3, PRKAR2B, TRD, ISG15, LTBP3, TIMP3, CYFIP2, CILP, NEAT1, TRAC, COMP, MAOA, COL10A1, GLG1, TRA2A, ALCAM,
ABCC5, IFI44L, FABP1, GOLGA8B, GOLGA8A, TRPM4, WFDC2, DNAJB2, SULT1C2, MFAP5, PAPSS1, SESN1, COL6A3, NBL1, ITGBL1, ALDH2, C7, MXRA5, BLNK, IGHM, ALDH1A3, COL11A1, MX2, NBEAL2, BCHE,
ETFB, LRRC15, IGFBP2, IFITM1, XIST, IFITM3, RBPMS, ATP6V0E2, SERPINE2, IFITM2, DCN, IFI6

Down-regulated or lower (114):
ADM APOLD1 ARID5B ATF3 AZGP1 BAMBI BTG1 CALML3 CBR3 CCN1 CCNE2 CCNF CCNL1 CDC25A CDC42EP4 CDCA4 CDKN1B CDV3 CEBPB CITED2 DDIT4 DEPP1 DLC1 DNAJB1 DUSP1
DUSP5 DUSP6 EDN1 EIF5 ETS2 FASTKD5 FEM1C FOSL1 GADD45A GADD45B GEM HERPUD1 HES1 HEY1 HILPDA HLA-DQB1 HMOX1 HOXA5 HSPA1A HSPB8 ID1 ID2 ID3 IER2 IER3
IER5 INSIG1 IRF1 JUN JUNB KAT6A KLF4 KLF6 LAMA3 LDLR LTF MAFB MAFF MAP7 MAT2A MCL1 MED17 MSH6 MYBPC1 MYC NFIL3 NFKBIA NRCAM NXT1 PELO
PLK2 PLPP3 PRCC PSRC1 PTGER4 PTRH2 RBMS1 RFTN1 RHOB RND3 RPP38 RRS1 RYBP S100A8 SGK1 SHB SIK1 SINHCAF SLC2A3 SLC38A2 SMG8 SOX9 SPRY2 SUV39H1 TBX3
TCIM TFAP2C TFF1 TGFBR3 TGIF1 TIPARP TM4SF1 TSC22D2 VEGFA WEE1 ZFAND5 ZFP36 ZFP36L2 ZNF217
